# CPC015 PHH 24H-nonoxynol-9-10.0

Organism: Homo sapiens
Source: Enrichr library LINCS L1000 Chem Pert
Set type: genes differentially expressed after treatment with a drug or compound
Resource: https://clue.io/

Up-regulated or higher (55):
- ABCC6 (ATP binding cassette subfamily C member 6)
- ABI2 (abl interactor 2)
- AKAP13 (A-kinase anchoring protein 13)
- ALDOA (aldolase, fructose-bisphosphate A)
- ARID3B (AT-rich interaction domain 3B)
- ARSD (arylsulfatase D)
- ATP6V0C (ATPase H+ transporting V0 subunit c)
- ATXN1 (ataxin 1)
- BEX4 (brain expressed X-linked 4)
- CCNC (cyclin C)
- CDC42 (cell division cycle 42)
- CEBPB (CCAAT enhancer binding protein beta)
- CHPF2 (chondroitin polymerizing factor 2)
- CTSE (cathepsin E)
- CYP2R1 (cytochrome P450 family 2 subfamily R member 1)
- DOCK6 (dedicator of cytokinesis 6)
- DPT (dermatopontin)
- GGCX (gamma-glutamyl carboxylase)
- HNRNPH2 (heterogeneous nuclear ribonucleoprotein H2)
- HTR3A (5-hydroxytryptamine receptor 3A)
- ICOS (inducible T cell costimulator)
- IL13RA1 (interleukin 13 receptor subunit alpha 1)
- IL21R (interleukin 21 receptor)
- ITGA5 (integrin subunit alpha 5)
- ITGA6 (integrin subunit alpha 6)
- ITGBL1 (integrin subunit beta like 1)
- KLF3-AS1 (KLF3 antisense RNA 1)
- KRT12 (keratin 12)
- KRT13 (keratin 13)
- LDB3 (LIM domain binding 3)
- LOX (lysyl oxidase)
- LPGAT1 (lysophosphatidylglycerol acyltransferase 1)
- MBNL1 (muscleblind like splicing regulator 1)
- MIS18A (MIS18 kinetochore protein A)
- MLNR (motilin receptor)
- OLFML2B (olfactomedin like 2B)
- OR2W1 (olfactory receptor family 2 subfamily W member 1)
- OTOF (otoferlin)
- PAH (phenylalanine hydroxylase)
- PGRMC1 (progesterone receptor membrane component 1)
- PNLIPRP2 (pancreatic lipase related protein 2 (gene/pseudogene))
- QKI (QKI, KH domain containing RNA binding)
- RBMS1 (RNA binding motif single stranded interacting protein 1)
- SCYL3 (SCY1 like pseudokinase 3)
- SEC61A2 (SEC61 translocon subunit alpha 2)
- SLC4A4 (solute carrier family 4 member 4)
- SLC4A5 (solute carrier family 4 member 5)
- SNHG20 (small nucleolar RNA host gene 20)
- SNTB2 (syntrophin beta 2)
- SPAG7 (sperm associated antigen 7)
- TLK1 (tousled like kinase 1)
- VIPAS39 (VPS33B interacting protein, apical-basolateral polarity regulator, spe-39 homolog)
- ZNF783 (zinc finger protein 783)
- ZNHIT2 (zinc finger HIT-type containing 2)
- ZNHIT6 (zinc finger HIT-type containing 6)

Down-regulated or lower (105):
ABCA5 ABCA6 ABI2 ABL1 ADM AGO2 AGPAT4 ANXA11 AOAH AP3S2 APOE ASIC2 ATP2B3 ATP7A ATXN10 AZU1 BLCAP BMP7 BNC2 C6orf62 CA14 CACYBP CADM3 CALM1 CANX
CARD10 CBLL1 CCDC144A CCL5 CCR3 CD209 CD33 CDK1 CEP85 CHMP3 CHN2 CLCA2 COPS8 CRB1 CREBL2 DCAF6 DKK3 DMP1 DNAH3 DNAJB4 DSG2 DSN1 DYRK1B ERAP1 ERG
ERGIC3 ETF1 F10 FBXO11 FSD1 GALE GAPDH GNG5 GRN GUF1 H2AC11 HADHB HIF1A IARS2 IKBKB IL17RC INVS IQGAP1 ITCH KCND3 KCNH6 KCTD5 KPNA3 LHCGR LPCAT4
METRN MISP NAXD NCOA3 NPEPL1 OXSM PAFAH1B3 PGGT1B PLS1 PPIL2 PPP2R5B PRLH PSMD2 PTGDR REEP4 RNF34 SCP2 SFI1 SGCB SKIC2 SLC30A3 SLC35F6 SOX11 SYNGR3 TADA3
TERF2IP USP14 ZNF821 ZNF83 ZNF862
